Set: Biliary-Atresia-Associated Mannosidase-1-Alpha-2 Biliary Laterality GSE159720 1
Species: Homo sapiens
Database: Enrichr library RNAseq Automatic GEO Signatures Human
Study: GSE159720
Set type: genes differentially expressed between conditions of a GEO RNA-seq study

Up-regulated or higher (250):
GDF2, MT1H, TINAGL1, ATP6V0C, LTBP4, BCAM, STK35, EFHD2, GSK3A, SPATA20, UNC5CL, LIME1, C15orf62, CXCL12, ANGPTL6, AC090094.1, LRP5, IGHV6-1, VIL1, TSLP, KIF1C, ZBTB7A, ENHO, RGS14, PCNX3,
MBD3, FASN, DNAJB1, RFNG, INHBC, TSPYL1, KCNN2, SOX18, COLEC11, CNTFR, UNC119B, EGFLAM, CCDC117, SMUG1P1, PCDH1, FNIP2, ITPKB, ZC3H7B, REPIN1, AMN, CTNNA3, INTS1, TNS3, TBC1D24, COL18A1,
DDC, CIC, SART1, IGHG2, NR2F1, CD276, ADCYAP1R1, NOTCH1, SMTN, IRF2BP1, SBF1, MT1F, REXO1, IGLV5-45, IL17RC, IGKV3-11, NOS3, IGKV1-27, BBOX1, USH2A, STK11, THBD, TREH, CES3, ASMTL,
ADAMTS13, EPOP, PCOLCE2, TBXA2R, DCHS1, IGLV2-18, IGHV3-7, FBRSL1, ZNF777, TSPAN7, TOLLIP, AC005943.2, IGHG4, RAD23A, WBP2, GCHFR, GSTA2, SCAF1, APOF, RXRA, CDH23, BCL6B, GASK1A, IGLV3-21, FAM222A,
IGHV3-53, CLEC4M, FGF2, VARS2, SYNM, CXCR2, KDM4B, PTGER2, SERTM2, CCDC85C, AC002310.11, CADM2, CSK, SLC46A1, SOX5, ZC3H18, EMP3, ZNF710, SYT12, MIDEAS, NAAA, GNA11, PPP1R9B, TSPAN9, TNC,
FCN1, FCN2, CHRNA4, RP11-598P20.5, TUSC1, PER2, EFNA2, HSPA8P8, SEPTIN9, RET, IGHD, DTX1, LRIG1, PLEC, C8orf82, LTBP3, ZC3H4, CD82, MPND, BRD1, TRHDE, TNRC18, ADAMTSL2, PLIN1, UBE2QL1,
NHERF2, ARC, MIB2, AOC3, SH3BP2, RFLNB, NDST1, TNN, TOX2, HLA-DRB4, MAZ, SEMA6B, S1PR3, PKD1, PTH1R, SLC2A4RG, IGHA1, VPS4A, ZNF316, KCNK5, ACADS, MEX3D, NCS1, PRRC2A, ASB9,
PLEKHO2, CCL14, MMACHC, NFIX, C17orf107, FAM151A, LMNB1, LRP3, NTN1, ECM1, CH17-262H11.1, CPEB3, SLCO4C1, TLE2, CEP170B, MAP3K11, IFFO2, SIGIRR, IGHV3-74, TUBB6, IRF2BPL, CACNA1H, AC009065.1, RBM15B, CDC42EP2,
DLL4, EPHB4, COL6A6, NME4, CFHR4, MYADM, ADRA1B, AL358113.1, IGHM, LMNA, CENPB, FOXK1, PPP1R18, GFOD2, PXN, IGFALS, FURIN, FSCN1, WDR81, SLC39A5, ANGPT2, HSPA6, SZRD1, GPC1, ACVR2B,
CAPN15, SLITRK3, AC255361.1, AL135787.1, RTN4RL2, ASPG, TENM2, TMPRSS6, FAM107A, TNS2, RP11-529K1.3, FAAP100, PRR5, GPM6A, RIPK4, MATN2, MT1G, MTSS2, SCRIB, CDH5, TSPAN13, GFRA1, SPOCK3, LYNX1, FGFR1

Down-regulated or lower (250):
NOPCHAP1, MTND5P32, ZNF44, ERVFRD-1, MTHFD1P1, CCDC14, PNISR, DMXL2, CCDC122, ZNF442, HECTD2, DMTF1, CFAP221, BDKRB2, SLED1, FSD1L, RPL35P6, ADAM20P1, NEDD4L, APBB3, MAB21L3, HMGB1P24, CENATAC, ANLN, MLLT10,
PAICSP6, MKI67, NKTR, SNRPGP4, RP11-724O16.1, AC009060.2, RP11-668G10.2, RP11-484L7.2, TDRD15, ACSL4, CLEC7A, KDM3A, NBPF15, ODF2L, ERVW-1, RP11-815J4.6, PCSK5, CPLANE1, HSPD1P11, CAPS2, RAPGEF5, ATAD2B, SESTD1, ZNF292, RALGAPA1P1,
NOL3, SPESP1, CYCSP38, TTN, CBX5P1, TAF1D, FCRL5, RP11-289A15.1, RP11-5N19.3, CD24, VPS13B, GOLGA2P5, KPNA5, NSFP1, KLF8, CAP2, HERC2P2, STAG3L5P, ZNG1F, RP11-24B13.2, GPR52, DELEC1, LRTM3, SHPRH, ZDHHC21,
H3C4, ZNF471, ADRB3, PDXDC2P, SMG1P3, RP11-437B10.1, TOX3, TFEC, CCNL2, CBLB, LRRTM2, RP11-176H8.1, FSIP2, MAPK6P3, FAIM, IQCK, ANKRD10, AC003080.4, NEDD9, CHD7, IQGAP3, RP11-925D8.3, PARP8, TIGD1, AC004980.9,
GPRIN3, FERP1, MTCYBP23, NPM1P14, ANKRD36, XCL2, PFN1P2, AC000367.1, NICN1, CYP46A1, CEP295, WDR27, ZMAT1, CLK4, AHSA2P, TAS2R46, RP11-470B22.1, SHTN1, AP000925.2, LHFPL5, CTD-3105H18.16, CHML, CLK1, DOCK5, VMP1,
NOTCH2NLA, SMG1P5, PHIP, LPAR6, CPEB2, FAT1, WSB1, OR4F3, CENPF, ASTN2, ZDHHC17, AC016549.1, RAB3B, GOLGA8M, CEP290, MYSM1, CH17-472G23.2, RPS3P2, AC024560.3, MIPOL1, AC092881.1, APOL4, GBP5, TTC9, RP11-219A15.1,
TAS2R64P, ZNF788P, GK, TGIF1, RP11-1023L17.1, ALMS1, FBXO15, AP000769.1, ALOX12P2, DDHD1, RP11-226E21.4, RP11-277P12.6, AC136352.3, PATE4, TAS2R12P, RNPC3, ZNF415P1, FAM228B, AC023271.1, CCNT2, SREK1, EEF1A1P3, LCOR, SOX4, SHISA9,
LMO3, OMG, YBX1P3, CNTNAP3B, TPM1, ZFC3H1, HNRNPA1P29, ZDHHC23, NPHP3, AHI1, AURKA, RASA2, ITGA6, GYPA, RP11-453N18.1, SMG1P1, HERC2P9, BMS1P2, TAS2R30, ADCY2, PGBD2, ADAM32, RPL32P3, TRIM22, CCNL1,
RPAP2, RP11-16E23.4, FNBP4, ERAP2, B4GALNT2, NAGS, NPIPB9, KIAA1328, TBC1D3B, MTCO3P23, CCDC144BP, AKR1B10, UGGT2, CENPE, TTK, SCN1A, SHC4, DTNA, TMEM161B, RPL23AP22, B3GAT2, IL40, RP11-397J20.1, NBPF9, PRH2,
CSMD3, GOLGA8A, EPSTI1, CLIP4, ERV3-1, NBPF26, EFHC1, SPATA6L, GABRE, SAMD9L, GOLGA8B, DPY19L2P1, ATP5PDP4, ZSWIM6, CTAGE3P, SLC36A4, ZNF69, CTD-2146O16.1, SPTA1, INTU, UHRF2, TOP2A, CHKA, GPR22, UBD
